# Label-Retaining Lrcs Plate Progeny GSE160364 1

Organism: Mus musculus
Source: Enrichr library RNAseq Automatic GEO Signatures Mouse
Set type: genes differentially expressed between conditions of a GEO RNA-seq study

Up-regulated or higher (250):
Abcc10, Abi3bp, Acacb, Adam11, Adamts2, Adgra1, Adora1, Agpat3, AI607873, Angptl1, Ano5, Antxr2, Apoe, Arhgap17, Arhgap25, Arhgap26, Arhgef26, Arhgef3, Asap3, Aspg, AU022252, Axl, B3galt5, Bag3, Baiap2,
Bcl2l11, Bmp2, Bmp3, Bpifb5, Bpifc, Cacna1e, Cbx6, Ccdc136, Ccng2, Cdc42ep3, Cdc50b, Cdh11, Cdhr4, Cdk14, Cdo1, Cers4, Chst10, Chst3, Cilp, Clmn, Clmp, Clu, Col1a1, Col23a1, Col8a1,
Cpe, Cpeb1, Cpm, Cst6, Ctso, Cxadr, Cxcl14, Cxcl5, Cyp3a13, Cys1, Cytl1, Dab2, Dcn, Ddah2, Dio2, Dkk2, Dlgap1, Dmp1, Dnai7, Dpysl3, Dusp6, Ecm1, Ecm2, Efemp1, Endod1,
Eno2, Nbl1, Ephx1, Epop, F2r, Fam167a, Fam20a, Fjx1, Flad1, Fmo5, Foxc1, Foxn3, Foxo1, Foxp1, Fzd3, Galnt15, Galnt18, Gdf5, Gfra1, Gimap6, Gli2, Glul, Gm12577, Gm18588, Gm2a,
Gm7694, Gna14, Gpc6, Gpm6b, Gpr151, Gria1, Gsn, H2-D1, Hal, Homer2, Hspa12a, Hspa1b, Icam1, Igf1, Igf2, Igf2bp2, Igfbp5, Il18rap, Il34, Ism1, Isyna1, Itga9, Itgbl1, Itih5, Jup,
Kdm7a, Kif5a, Klc3, Klhl42, Lef1, Lgi2, LHFP, Lrch4, Lrrc8b, Mapk10, Mast4, Mat2a, Mmp3, Mn1, Moxd1, Mxra8, Mybpc1, Myzap, Ncald, Ncam1, Nol4l, Nos2, Notum, Nptx1, Nr4a2,
Nrcam, Ogn, Olfml2a, Olfml2b, Osr2, Otoa, Pank1, Pappa, Pcdhb22, Pcdhb3, Pcsk5, Pde10a, Pde7b, Pdgfra, Pear1, Penk, Pitpnc1, Plat, Plcb1, Plekhb2, Rbp4, Pomgnt2, Prg4, Prickle2, Prkcb,
Prkcd, Proser1, Prrx2, Pstpip2, Rab36, Rbl2, Rbms3, Rerg, Rgs11, Rhoj, Rin2, Rora, Scara3, Scml4, Selenop, Serpine2, Sestd1, Sfrp1, Shfl, Shisal1, Sim2, Slc16a2, Slc20a1, Slc22a4, Slc25a35,
Slc27a1, Slc41a2, Slit3, Smoc2, Smyd3, Socs5, Sod3, Sorbs2, Spag1, Sparcl1, Sphkap, Spock1, Spon1, Spry1, Strada, Stx6, Syt6, Tbx15, Tbx18, Tcerg1l, Tcf4, Tfrc, Tgfa, Thbs4, Tigd5,
Timp2, Tll1, Tmem204, Tnfrsf11b, Trappc9, Trim21, Trim62, Tspan13, Tspan15, Ttc9, Tubb6, Txndc16, Ust, Vcan, Vopp1, Vstm4, Wfdc3, Wif1, Wnk2, Wnt7b, Xkr8, Zbtb2, Zfc3h1, Zfp612, Zswim9

Down-regulated or lower (250):
Acta1, Acta2, Adamts5, Adgrd1, Aimp1, Akap17b, Akr1b10, Alg8, Anxa3, Ap1s2, Arl3, As3mt, Asns, Atp5mg, Avpr1a, B3galt2, Bard1, Basp1, BC030867, Bend6, Bst2, C1qtnf3, Ca13, Ca8, Calm3,
Camk2g, Cav3, Cavin2, Cavin4, Ccdc170, Ccl20, Ccn4, Ccne1, Ccrl2, Ccser1, Cd24a, Cdc6, Cdkl1, Cenpu, Cep20, Cep41, Chac2, Chdh, Cimap1d, Cks2, Clec11a, Clec12a, Clspn, Cnr1, Cntn2,
Col13a1, Coq9, Cox4i2, Cryba4, Ctxnd1, Cwh43, Ddc, Ddt, Deptor, Dner, Dyrk3, Ebp, Edn2, Eef1akmt1, Enc1, Epyc, Erln, Exoc3l4, Fam180a, Fancl, Fkbp11, Flywch2, Frmd3, Gatd3a, Gen1,
Gins1, Gm10177, Gm12481, GM20390, Gm2237, Gm28437, Gm7206, Gm9790, Gmnn, Gper1, Gpx7, Grb14, Gstk1, H1f4, H2ac23, H2ac25, Hbb-bs, Hcar2, Hebp1, Hint3, Hscb, Hspb7, Il17b, Il6, Isoc2b,
Jph1, Kcna5, Kcnh2, Kcns1, Kdelr3, Kdg4, Khdrbs3, Krt90, Large2, Ldha, Lpl, Lrrc15, Lyplal1, Mal, Mcee, Mef2c, Mest, Mettl15, Mfsd6, Mgmt, Mmp23, Mpv17l, Mrpl42, Mrps16, Mtus2,
Mucl3, Mydgf, Naa10, Naa38, Ndufb3, Ndufc2, Ndufs5, Ndufs6, Ndufs8, Necab1, Neu2, Ninj2, Nppb, Nrgn, Nudcd2, Nuggc, Ooep, Ostc, Mia, Pak3, Panx3, Pdia5, Phf10, Phlpp2, Phospho1,
Pin4-ps, Pkdcc, Plk2, Pmaip1, Ppa1, Ppwd1, Prdx4, Prim1, Prkar2b, Prss50, Prxl2b, Psat1, Psma8, Pth1r, Rarres1, Rcn1, Reln, Rgs8, Rhbdl2, Rhd, Rhof, Ripor3, Rlig1, Rnd1, Rps15a-ps7,
Rps27a-ps3, Rras2, Rspo3, Rspo4, Rtl3, Samhd1, Cd36, Scnn1a, Scube1, Sema5a, Serpinb1a, Serpinb5, Serpinf1, Serpini1, Sf3b5, Sgo1, Sh2b2, Slc16a4, Slc1a3, Slc25a13, Slc2a5, Slc38a4, Slc39a8, Slc60a2a, Slc7a11,
Slc7a3, Slfn10, Slitrk6, Spon2, Srpx, Ssr2, Ssr3, Ssr4, St14, St8sia6, Stard6, Stat4, Stc2, Susd4, Syt8, Tacstd2, Tcim, Tcta, Polk, Them4, Thnsl1, Tmed3, Tmem107, Tmem125, Tmem141,
Tmem205, Tmem258, Tmem268, Tmem51, Tnf, Tnfaip2, Lcp1, Trdmt1, Trim15, Triqk, Txnip, Uqcr11, Vkorc1, Vldlr, Wnt10b, Wt1, Xlr3c, Yipf1, Yy2, Zbtb8a, Zfp438, Zfp462, Zfp595, Zfp605, Zwilch

Study: GSE160364
